Organism: Homo sapiens
Source: Harmonizome dataset Tahoe Therapeutics Tahoe 100M Perturbation Atlas
Set type: drug perturbation
Association: gene-drug perturbation associations by differential expression of gene following drug perturbation
Measurement: gene expression by RNA-seq

Increased expression (100):
ERRFI1, DCBLD2, SLC2A3, NDUFV2, NEK7, BIRC2, TMEM41B, PPP2R2A, STARD4, CXADR, EGLN1, ECT2, PUM2, THOC1, ITGB1, KDM3A, TXNRD1, TNPO1, MATR3, ADGRG6, CELF2, CDK17, CPOX, MGAT4C, CHD1,
CKAP5, PDK4, CCNL1, GASK1B, NPM1, RPL4, MARCHF6, CLDN1, NIPBL, ETNK1, OXR1, MDM2, ANXA1, OGA, NCKAP1, FEZ2, NAMPT, WDR43, AXIN2, RNF145, CRISPLD1, KIF5B, LMO7, ADAM17, FAR1,
ARHGAP12, XPO1, RB1CC1, SYNCRIP, PPP1CB, CSE1L, ELF2, USP53, THOC2, QKI, EPHA6, ZFR, IL6ST, AREG, FBXL20, BIRC6, TMEM123, EIF4A2, CAMTA1, NUP153, TBK1, MED13L, BRWD3, PTPRZ1, TFG,
MAP3K2, TIGAR, HLTF, TENT4A, SLC25A36, CLTC, PSME4, HNRNPA2B1, MIS18BP1, PLK2, PPP4R1, ADAM9, VMP1, FXR1, UBA6, EDN1, ATP2C1, EEF1A1, PNN, CALM2, TOP2A, DNAJC13, GOLT1B, HSP90AB1, PDE4B

Decreased expression (100):
- VIM (vimentin)
- TMSB10 (thymosin beta 10)
- GAPDH (glyceraldehyde-3-phosphate dehydrogenase)
- SEMA3A (semaphorin 3A)
- HMGA2 (high mobility group AT-hook 2)
- SCD (stearoyl-CoA desaturase)
- NLGN1 (neuroligin 1)
- EHBP1 (EH domain binding protein 1)
- EGR1 (early growth response 1)
- ACTG1 (actin gamma 1)
- FTL (ferritin light chain)
- RAB7A (RAB7A, member RAS oncogene family)
- HSP90AA1 (heat shock protein 90 alpha family class A member 1)
- INTS6 (integrator complex subunit 6)
- ERC1 (ELKS/RAB6-interacting/CAST family member 1)
- PCDH7 (protocadherin 7)
- PITPNC1 (phosphatidylinositol transfer protein cytoplasmic 1)
- RIMS2 (regulating synaptic membrane exocytosis 2)
- RPL23 (ribosomal protein L23)
- ZNF804A (zinc finger protein 804A)
- NHSL1 (NHS like 1)
- ADIPOR2 (adiponectin receptor 2)
- RPS27A (ribosomal protein S27a)
- ZNF638 (zinc finger protein 638)
- CUX1 (cut like homeobox 1)
- ROBO2 (roundabout guidance receptor 2)
- CMIP (c-Maf inducing protein)
- RABGAP1L (RAB GTPase activating protein 1 like)
- P4HB (prolyl 4-hydroxylase subunit beta)
- RPS19 (ribosomal protein S19)
- SLC7A11 (solute carrier family 7 member 11)
- VTI1A (vesicle transport through interaction with t-SNAREs 1A)
- PTMA (prothymosin alpha)
- MSRB3 (methionine sulfoxide reductase B3)
- PCBP2 (poly(rC) binding protein 2)
- TPI1 (triosephosphate isomerase 1)
- L3MBTL4 (L3MBTL histone methyl-lysine binding protein 4)
- JMJD1C (jumonji domain containing 1C)
- RPLP2 (ribosomal protein lateral stalk subunit P2)
- ZSWIM6 (zinc finger SWIM-type containing 6)
- LPP (LIM domain containing preferred translocation partner in lipoma)
- AGAP1 (ArfGAP with GTPase domain, ankyrin repeat and PH domain 1)
- ERO1A (endoplasmic reticulum oxidoreductase 1 alpha)
- YAP1 (Yes1 associated transcriptional regulator)
- UBC (ubiquitin C)
- IMMP2L (inner mitochondrial membrane peptidase subunit 2)
- ANKS1B (ankyrin repeat and sterile alpha motif domain containing 1B)
- R3HDM2 (R3H domain containing 2)
- RPS8 (ribosomal protein S8)
- LRRC23 (leucine rich repeat containing 23)
- RPL35A (ribosomal protein L35a)
- EIF4G3 (eukaryotic translation initiation factor 4 gamma 3)
- POTEF (POTE ankyrin domain family member F)
- RPL36 (ribosomal protein L36)
- SMC4 (structural maintenance of chromosomes 4)
- CNRIP1 (cannabinoid receptor interacting protein 1)
- RNF213 (ring finger protein 213)
- EEF2 (eukaryotic translation elongation factor 2)
- DDIT3 (DNA damage inducible transcript 3)
- DOCK1 (dedicator of cytokinesis 1)
- NABP1 (nucleic acid binding protein 1)
- EXOC4 (exocyst complex component 4)
- TPT1 (tumor protein, translationally-controlled 1)
- TBCA (tubulin folding cofactor A)
- NEBL (nebulette)
- ANKRD12 (ankyrin repeat domain 12)
- CSMD3 (CUB and Sushi multiple domains 3)
- UBE2E2 (ubiquitin conjugating enzyme E2 E2)
- LRMDA (leucine rich melanocyte differentiation associated)
- CALR (calreticulin)
- HSPA9 (heat shock protein family A (Hsp70) member 9)
- HMGA1 (high mobility group AT-hook 1)
- RPS3 (ribosomal protein S3)
- PMEPA1 (prostate transmembrane protein, androgen induced 1)
- GSE1 (Gse1 coiled-coil protein)
- SETX (senataxin)
- RPS29 (ribosomal protein S29)
- LRBA (LPS responsive beige-like anchor protein)
- USP34 (ubiquitin specific peptidase 34)
- KSR2 (kinase suppressor of ras 2)
- CANX (calnexin)
- PDE4D (phosphodiesterase 4D)
- TUBA1B (tubulin alpha 1b)
- PHACTR4 (phosphatase and actin regulator 4)
- AFF4 (ALF transcription elongation factor 4)
- ANK2 (ankyrin 2)
- MTHFD1L (methylenetetrahydrofolate dehydrogenase (NADP+ dependent) 1 like)
- PACS1 (phosphofurin acidic cluster sorting protein 1)
- PRKCE (protein kinase C epsilon)
- LOC102724023 (glutamine amidotransferase class 1 domain containing 3B)
- CTNNA1 (catenin alpha 1)
- ANKRD17 (ankyrin repeat domain 17)
- ZFAND3 (zinc finger AN1-type containing 3)
- RPS12 (ribosomal protein S12)
- PFN1 (profilin 1)
- DNAH14 (dynein axonemal heavy chain 14)
- ASXL2 (ASXL transcriptional regulator 2)
- BPTF (bromodomain PHD finger transcription factor)
- CEP112 (centrosomal protein 112)
- RPLP1 (ribosomal protein lateral stalk subunit P1)

Gene list: Imiquimod (maleate)_A-427
Imiquimod (maleate) perturbation in A-427 cell line (Tahoe Therapeutics)
